Organism: Homo sapiens
Source: Enrichr library LINCS L1000 Chem Pert
Set type: genes differentially expressed after treatment with a drug or compound
Resource: https://clue.io/

Up-regulated or higher (45):
AKAP8, BAG3, CAMK2N1, CAV1, CAV2, CCN1, CDH3, CDKN1A, CDKN1C, COL4A5, CST3, DKK1, EGR1, ENC1, EXOSC4, FHL2, FOSL1, GNAS, GPRC5A, HOXB2, HOXB6, IER3, ITGAV, JAG1, LRP10,
MAFF, MAST2, MCL1, MYO6, PHLDA2, PLOD2, RPS27L, SAT1, SERPINE1, SGCB, SLC7A11, SOX4, STOM, TCN1, TENT5A, TIGAR, TNIK, ZMAT3, ZMYM2, ZNF91

Down-regulated or lower (32):
ADA2, BPHL, CAMKK2, CD99, CDK1, CEBPA, CHEK2, CLU, COL1A2, COL3A1, COL6A1, CPA3, CRIP1, DCN, DLK1, EFHD1, HMGA2, IARS2, IFITM1, MELK, MUC16, NREP, PAPSS2, POLE2, SCGB1D2,
SERPINA1, SKP2, TDO2, TOP2A, UBE2C, UCP2, VCAN

Gene list: LJP009 HEPG2 24H-ON-01910-0.37
